Organism: Homo sapiens
Source: Harmonizome dataset LINCS L1000 CMAP CRISPR Knockout Consensus Signatures
Set type: gene perturbation
Association: gene-gene associations by differential expression of gene A following perturbation of gene B
Measurement: gene expression by L1000 assay

Increased expression (249):
CASP2, SYNGR3, LSM5, TSPAN13, CD40, SERPING1, HEBP2, IGF2BP3, RND3, DEFB1, CSTA, CHEK2, F2RL1, IDO1, SLC3A1, FXYD2, ENPP2, SNX10, TFPI, GPNMB, COXFA4L2, PFDN4, CLU, S100A9, ITGA6,
CXCL14, HOPX, ADM, TMEM106B, CLEC3B, NRN1, RPS4Y1, CLIC4, S100A8, CA12, PERP, RNF167, AMDHD2, SELENOP, NNMT, SLC6A8, IL18, CXCL9, GPX3, TPRKB, C1QB, ADAMTS1, RWDD1, METTL5, CKS1B,
UPP1, UGCG, HILPDA, SNX11, KRT17, NDUFB2, H1-2, GNG11, CFD, H2AC8, PRF1, GZMA, CXCL10, TMT1A, INA, VCAM1, MAGEA3, CAMK2N1, SPRR1A, RARRES2, TIMM9, AQP3, SERPINB5, COMMD8, PLAAT3,
TMEM126B, GSTK1, PCK1, PLBD1, FKBP1B, SLC31A2, FGFR3, SPRR1B, HOXC6, ASNS, ACKR3, HOXB7, NPL, TESC, CXCL11, PLVAP, GNG10, S100A2, C1QA, TPM4, CNOT4, AIM2, ABCG1, OSBPL10, LYPLA1,
SPINK2, MEA1, PRDX2, TPD52L1, SSX1, MMD, CCNG2, RIDA, TACSTD2, JUP, MAFB, FOXD1, GLUL, NSA2, MT1G, ZNHIT3, ACOT13, DPM3, MMP9, MCOLN1, EEF1E1, POLR2D, GADD45B, CLEC2B, PEX3,
TPST2, SNRPG, TMEM176B, SEL1L3, MYCBP, MRPS33, GTF2H5, SKAP2, HACD3, ATP2B2, MRPL42, TMEM70, LSM3, CST3, TGFBR2, TMEM140, EDNRB, NDUFB6, SEC62, RPA3, CDH16, HDDC2, SPON2, RNF141, SLC17A3,
ADIRF, RHOB, GUCY1B1, AQP1, CYP26B1, RALA, TBCA, UQCR11, KLF11, VAMP5, VSIG4, COX7B, BSG, SV2B, ERGIC2, RRAGC, OSTM1, APOBEC3G, CTSW, CEACAM6, FCGR2B, CRK, HLA-DOB, CCNC, ASS1,
PAX5, UFD1, DDT, FST, AKAP7, TCAF1, CTSF, RACGAP1, SFTPC, NDUFS4, TMEM50B, RTL8A, ZNRD2, MRPL34, GNLY, HTATIP2, SNAP29, FOLR2, ARMCX6, SFN, BRD4, CHMP5, COA4, DCBLD2, TWF1,
CAV2, EZR, LAMA5, C21orf91, IFI27, MRPL40, NUDT1, RNF128, MCUR1, COXFA4, ATP6V1G1, TBC1D9, REG1A, DCK, TXN, ARMCX3, PLA1A, ID2, PCNA, CHSY1, NMD3, CALD1, PELO, ITGB4, NDRG1,
NMU, COX17, MED28, H2AC6, DMBT1, POP7, KMO, TP63, NRGN, GUK1, SSBP1, HPRT1, LY6E, H2BC5, TYROBP, LY96, F2R, UCP2, ATP5PF, PENK, CSRP3, SULT1C2, ARL6IP5, MZT2A

Decreased expression (249):
ZDHHC6, DLK1, USP7, GREB1, ARID4A, PEG3, MYBPC1, MLPH, LGALS13, SRPX, PBX3, PRKCA, SVIL, MB, PTPRE, PDGFRA, PUF60, ACSL5, PDZRN3, GABRP, CLDN8, HACD1, SEMA3C, SFRP4, MTMR11,
FHOD3, HSPA8, TTN, CXCL12, ATP1A2, IFRD2, OGN, TNNC1, NEBL, FXYD6, KLHL41, TMC5, SLC26A2, LRP4, IRS2, THBS1, CHP1, TNIK, DPYSL3, RUBCNL, PRG2, MYB, RGS1, SYNM, ACTA1,
NLGN4X, TMEM255A, TARP, CDC42EP3, STK10, SCUBE2, MAMLD1, FAM171A1, F3, ENTREP1, CX3CR1, ABLIM1, ASCL1, GALNT10, DHCR24, COL4A5, LGALS3BP, SERPINA1, PADI2, FNBP1, TCEAL2, DHRS2, NPTX2, MAOB, SFRP1,
SMPX, ALCAM, TRPS1, NTRK2, PER3, COG2, CADPS2, S100A7, GAS1, CKM, MATN2, PTPRD, OXTR, HERC6, PRUNE2, NPIPA1, ATP2A2, MSANTD2, SCGB2A1, SIRT3, NACC2, CHST15, MDK, SLC35E2B, CLIC5,
ELAPOR1, CDH1, MYH2, RCAN1, TUBB4B, GPM6B, LCN2, OBSL1, PLCE1, MPO, PLP1, IRX5, CCN2, MYL1, PIEZO2, RUNX1, FABP7, MTA1, SPAG1, LRIG1, PDE4DIP, AMPD1, MARCKSL1, FGF1, MYOF,
ABAT, PFKM, DENND2B, CHD7, SCRIB, SLC5A6, ADGRE1, PEG10, GOLM1, PDLIM3, APOD, DLG5, CDS1, RUFY3, AMPH, ADD3, SRSF6, CELF2, C3, EMP2, DMD, GAPDH, PRKDC, TNNC2, SLF2,
FCGBP, CD177, PDLIM5, COLEC12, PDCD4, OLIG2, SEMA5A, TACC2, NEK9, PKD1P1, HNRNPA3, DVL3, LMCD1, YBX3, GPRASP1, NOTCH2, MYL2, PTP4A2, TNS1, FMO5, MYOZ2, IKBKE, WWTR1, SLC22A4, SERBP1,
ZBTB18, AZIN1, ADCY2, AZGP1, EGR2, SRPRA, CTBP2, SYNE3, DDB2, ZFAND5, SEC31A, DES, MFAP2, NAV2, SELL, PMP2, PPIB, COL16A1, GPC4, USP13, LGALS1, MMS19, SRSF5, ANK2, WNT5A,
PLAT, A2M, MXI1, GRAMD1C, RPL10, CEMIP, NXF1, GATA6, HIPK1, DYNC1LI2, CDH3, TUBA1A, FMO2, S100A10, CA3, ACTA2, NR4A2, LCP1, TARDBP, SLC27A6, EGR3, GAS2, ADO, SYNPO2L, RBM39,
MSMB, SERPINE2, NCAM1, WIF1, EPCAM, NID1, ZC3H4, P3H2, SLC26A3, BRINP3, SPAG6, MYH1, ATP2A1, POSTN, IMPDH2, DTX4, DDX21, VLDLR, PAXBP1, CHI3L2, ADI1, SUSD4, MOXD1, WNK1

Gene set: USP4
ubiquitin specific peptidase 4 (proto-oncogene). The protein encoded by this gene is a protease that deubiquitinates target proteins such as ADORA2A and TRIM21. The encoded protein shuttles between the nucleus and cytoplasm and is involved in maintaining operational fidelity in the endoplasmic reticulum. Three transcript variants encoding different isoforms have been found for this gene. [provided by RefSeq, Oct 2011] (NCBI Entrez Gene Database, 7375)
Link: https://ncbi.nlm.nih.gov/gene/7375
